Organism: Homo sapiens
Source: Enrichr library LINCS L1000 Chem Pert
Set type: genes differentially expressed after treatment with a drug or compound
Resource: https://clue.io/

Up-regulated or higher (101):
ADAM10 ADH5 AKAP13 ANKRD12 ARHGEF16 ARID5A ASRGL1 BBIP1 BRD3OS BTF3P11 C5 CABP5 CCKBR CCL25 CD81 CDHR1 CLCNKB CLN3 CMAS COL8A2 CTF1 CTRB2 CXCR4 CYB5R2 CYP2W1
DCAF10 DMAC2 DNAJB2 DTL EP300 ERLIN1 ETF1 FTSJ1 GNAT1 GNL3L GRID2 HSPA1L IFNGR1 IL27RA IL6ST INPP5B JMJD7 KCNJ16 KCNK15 KDM5B L1CAM LIN7A LMO4 MAIP1 MAP2K3
MPC2 MVB12B NHLRC2 NQO2 NR0B1 NR3C1 NRG1 NTRK2 OXA1L PLSCR2 PLXDC1 PODXL POLR3F PPARG PPFIBP1 PPFIBP2 PPIA PPP1R14B PRKAG2 PTPRC RBKS RBM15B RFPL2 RFX1 RIMS2
RNASEH2A RPL31 RRP8 SLC22A1 SLC27A3 SLC29A1 SLC30A10 SLC38A7 SLC3A2 SNAPC3 SNCA SOD2 SOX4 SPPL2B SQLE SRC SRGN SRPK3 STXBP2 TBC1D1 THAP11 TOX4 TRIM13 UBE2C UBR7
XK

Down-regulated or lower (51):
- AKT1 (AKT serine/threonine kinase 1)
- AMACR (alpha-methylacyl-CoA racemase)
- APOC4 (apolipoprotein C4)
- ARTN (artemin)
- ASPH (aspartate beta-hydroxylase)
- ATG12 (autophagy related 12)
- ATN1 (atrophin 1)
- BHLHE40 (basic helix-loop-helix family member e40)
- BMP1 (bone morphogenetic protein 1)
- BPIFA1 (BPI fold containing family A member 1)
- C6orf62 (chromosome 6 open reading frame 62)
- CA7 (carbonic anhydrase 7)
- CAPN10 (calpain 10)
- CCL18 (C-C motif chemokine ligand 18)
- CDC45 (cell division cycle 45)
- CDKN2D (cyclin dependent kinase inhibitor 2D)
- CLCA2 (chloride channel accessory 2)
- CLPP (caseinolytic mitochondrial matrix peptidase proteolytic subunit)
- CNPY2 (canopy FGF signaling regulator 2)
- COL10A1 (collagen type X alpha 1 chain)
- CRNN (cornulin)
- CYLD (CYLD lysine 63 deubiquitinase)
- CYP1A1 (cytochrome P450 family 1 subfamily A member 1)
- DDOST (dolichyl-diphosphooligosaccharide--protein glycosyltransferase non-catalytic subunit)
- DHRS9 (dehydrogenase/reductase 9)
- DIAPH1 (diaphanous related formin 1)
- DKFZP547G183
- DNAJC9 (DnaJ heat shock protein family (Hsp40) member C9)
- DPYD (dihydropyrimidine dehydrogenase)
- ESRRA (estrogen related receptor alpha)
- FAM114A2 (family with sequence similarity 114 member A2)
- FAM53B (family with sequence similarity 53 member B)
- FOXG1 (forkhead box G1)
- GGCX (gamma-glutamyl carboxylase)
- GNRHR (gonadotropin releasing hormone receptor)
- GYG2 (glycogenin 2)
- HNRNPH2 (heterogeneous nuclear ribonucleoprotein H2)
- ITCH (itchy E3 ubiquitin protein ligase)
- LDAH (lipid droplet associated hydrolase)
- LINC00574 (long independently transcribed non-coding RNA 574)
- NRIP1 (nuclear receptor interacting protein 1)
- PSMA7 (proteasome 20S subunit alpha 7)
- PUF60 (poly(U) binding splicing factor 60)
- RETREG2 (reticulophagy regulator family member 2)
- SBSPON (somatomedin B and thrombospondin type 1 domain containing)
- TGFBR2 (transforming growth factor beta receptor 2)
- TRAPPC11 (trafficking protein particle complex subunit 11)
- ZNF821 (zinc finger protein 821)
- ZNF83 (zinc finger protein 83)
- ZNF862 (zinc finger protein 862)
- ZNF91 (zinc finger protein 91)

Gene set: CPC018 NPC 24H-BRD-K32501161-10.0
